Organism: Homo sapiens
Source: Harmonizome dataset CMAP Signatures of Differentially Expressed Genes for Small Molecules
Set type: small molecule perturbation
Association: gene-small molecule associations by differential expression of gene following small molecule perturbation
Measurement: gene expression by microarray

Increased expression (99):
STK3 FLJ11292 HMGCS1 BMAL1 PIGZ MEAK7 NPC1 GPR176 CD79B GM2A OAS2 ACOT11 AFDN SLC67A1 SMAD5 IFT122 FBXO38 FDFT1 PHACTR2 ETAA1 TSFM C1R ALDH4A1 PIP5K1A ISG20
MST1 MTM1 DNAJB9 NRN1 LDLR STC1 TBC1D9B LMAN1 MRPS11 SCD SQLE SUGCT MT1M IDI1 GREB1L EFHC2 FAM13A UTRN INSIG1 GTPBP4 GLG1 IQSEC2 HMGCR SMC1A PBOV1
WSB1 LGR5 TNC SLC43A3 MTAP PVT1 TMEM183A PLEK B3GNT3 RAD23B SLC17A5 NAA80 TAGLN3 MON1B LIPG SLC22A14 TBL2 SUSD5 TSKU TENM1 C8ORF60 GGA2 CRYBB2P1 OVGP1 SYT1
TRD VAMP2 TSPAN1 CDC42 FAABTP HIRA NDRG1 ACBD4 HMOX1 GABARAPL1 FGFBP1 FBN1 AMFR PASK NEBL ST3GAL5 CCNG2 ZNF407 IFI6 MSMO1 NGLY1 CTH SSH3 IL1RN

Decreased expression (98):
ADGRG2, AKR1B1, ALPK1, ASS1, ATP13A2, BATF3, BCCIP, CBY1, CCNE1, CDADC1, CDC37L1, CDKL3, CEP131, CIAO3, COBL, CPEB1, CRIP2, CRYL1, CYP17A1, CYP2J2, DHX57, DNAJB2, ELOVL4, ENTPD5, ERCC2,
ERN2, FDXR, FOXK2, FURIN, GLCE, GLDC, GNAZ, GRWD1, H2AC11, H2BC10, H2BC21, HYAL3, IL15RA, IMPACT, ITGB2, ITPKB, JMJD4, KCNN4, KDM5C, KIAA1549L, KLK5, LHPP, MAP3K2, MED9, MYL5,
NDE1, NHEJ1, NR1H3, NSD1, NT5E, OR7E156P, OR7E47P, PAQR6, PDE8B, PLCB3, PLCD1, PLK2, PMPCA, POGLUT2, PRKAA2, PRR15L, PTDSS2, PTGFR, RAB8B, SCAMP5, SCN1B, SEC61A2, SECISBP2, SERPINB2, SETBP1,
SH2B2, SH3TC2, SLC12A8, SLC27A5, SOX12, STEAP4, STK25, TAF15, TEDC2, TMEM212, TMEM62, TMOD3, TNK1, TRABD, TTBK2, UNKL, USP27X, VPS4A, WDR41, ZDHHC14, ZNF696, ZNF747, ZNHIT2

Gene set: tetrandrine-5821
